Palmatine (chloride)_NCI-H23
Homo sapiens, Harmonizome dataset Tahoe Therapeutics Tahoe 100M Perturbation Atlas

Palmatine (chloride) perturbation in NCI-H23 cell line (Tahoe Therapeutics)

Set type: drug perturbation
Association: gene-drug perturbation associations by differential expression of gene following drug perturbation
Measurement: gene expression by RNA-seq

Increased expression (100):
- YBX3 (Y-box binding protein 3)
- KPNA4 (karyopherin subunit alpha 4)
- HSP90AB1 (heat shock protein 90 alpha family class B member 1)
- TFPI2 (tissue factor pathway inhibitor 2)
- HNRNPA2B1 (heterogeneous nuclear ribonucleoprotein A2/B1)
- TXNRD1 (thioredoxin reductase 1)
- SYNE2 (spectrin repeat containing nuclear envelope protein 2)
- HERC4 (HECT and RLD domain containing E3 ubiquitin protein ligase 4)
- PRKDC (protein kinase, DNA-activated, catalytic subunit)
- SLC2A3 (solute carrier family 2 member 3)
- RRM2 (ribonucleotide reductase regulatory subunit M2)
- HSP90AA1 (heat shock protein 90 alpha family class A member 1)
- SEMA3C (semaphorin 3C)
- DNAJC5 (DnaJ heat shock protein family (Hsp40) member C5)
- SMURF2 (SMAD specific E3 ubiquitin protein ligase 2)
- TPM3 (tropomyosin 3)
- DOCK5 (dedicator of cytokinesis 5)
- ELL2 (elongation factor for RNA polymerase II 2)
- WWOX (WW domain containing oxidoreductase)
- PCBP2 (poly(rC) binding protein 2)
- RTN4 (reticulon 4)
- DDAH1 (dimethylarginine dimethylaminohydrolase 1)
- KTN1 (kinectin 1)
- ATP11A (ATPase phospholipid transporting 11A)
- GRAMD1B (GRAM domain containing 1B)
- NR4A3 (nuclear receptor subfamily 4 group A member 3)
- YBX1 (Y-box binding protein 1)
- HIVEP2 (HIVEP zinc finger 2)
- IGF2BP3 (insulin like growth factor 2 mRNA binding protein 3)
- CSGALNACT1 (chondroitin sulfate N-acetylgalactosaminyltransferase 1)
- MARCHF4 (membrane associated ring-CH-type finger 4)
- SPAG9 (sperm associated antigen 9)
- NR4A2 (nuclear receptor subfamily 4 group A member 2)
- CRIM1 (cysteine rich transmembrane BMP regulator 1)
- SMC4 (structural maintenance of chromosomes 4)
- ITGB1 (integrin subunit beta 1)
- JMJD1C (jumonji domain containing 1C)
- BRD2 (bromodomain containing 2)
- BNIP3L (BCL2 interacting protein 3 like)
- PTPN12 (protein tyrosine phosphatase non-receptor type 12)
- ATP1B3 (ATPase Na+/K+ transporting subunit beta 3)
- ATAD2 (ATPase family AAA domain containing 2)
- PPME1 (protein phosphatase methylesterase 1)
- SSH2 (slingshot protein phosphatase 2)
- IPO7 (importin 7)
- CSNK1A1 (casein kinase 1 alpha 1)
- PDE10A (phosphodiesterase 10A)
- SNAP25 (synaptosome associated protein 25)
- POTEF (POTE ankyrin domain family member F)
- REL (REL proto-oncogene, NF-kB subunit)
- TEAD1 (TEA domain transcription factor 1)
- HNRNPA1 (heterogeneous nuclear ribonucleoprotein A1)
- NCAPG2 (non-SMC condensin II complex subunit G2)
- CAPZA1 (capping actin protein of muscle Z-line subunit alpha 1)
- STAT3 (signal transducer and activator of transcription 3)
- DNAJA1 (DnaJ heat shock protein family (Hsp40) member A1)
- VMP1 (vacuole membrane protein 1)
- SFPQ (splicing factor proline and glutamine rich)
- WAC (WW domain containing adaptor with coiled-coil)
- FUS (FUS DNA/RNA binding protein)
- EXT1 (exostosin glycosyltransferase 1)
- OGA (O-GlcNAcase)
- NFAT5 (nuclear factor of activated T cells 5)
- DCBLD2 (discoidin, CUB and LCCL domain containing 2)
- UBR4 (ubiquitin protein ligase E3 component n-recognin 4)
- BIRC3 (baculoviral IAP repeat containing 3)
- CALD1 (caldesmon 1)
- AGFG1 (ArfGAP with FG repeats 1)
- PHIP (PHIP subunit of CUL4-Ring ligase complex)
- TUBA1B (tubulin alpha 1b)
- CALM2 (calmodulin 2)
- PPM1L (protein phosphatase, Mg2+/Mn2+ dependent 1L)
- HELLS (helicase, lymphoid specific)
- PLOD2 (procollagen-lysine,2-oxoglutarate 5-dioxygenase 2)
- UBASH3B (ubiquitin associated and SH3 domain containing B)
- TIPARP (TCDD inducible poly(ADP-ribose) polymerase)
- FLNA (filamin A)
- ANXA5 (annexin A5)
- GMDS (GDP-mannose 4,6-dehydratase)
- HSPA8 (heat shock protein family A (Hsp70) member 8)
- LDHB (lactate dehydrogenase B)
- NIPBL (NIPBL cohesin loading factor)
- PDLIM5 (PDZ and LIM domain 5)
- NCKAP1 (NCK associated protein 1)
- ITGA2 (integrin subunit alpha 2)
- OLA1 (Obg like ATPase 1)
- AFG2A (AAA ATPase AFG2A)
- CAPRIN2 (caprin family member 2)
- TBK1 (TANK binding kinase 1)
- SERBP1 (SERPINE1 mRNA binding protein 1)
- BZW1 (basic leucine zipper and W2 domains 1)
- YWHAZ (tyrosine 3-monooxygenase/tryptophan 5-monooxygenase activation protein zeta)
- IL6ST (interleukin 6 cytokine family signal transducer)
- ROCK2 (Rho associated coiled-coil containing protein kinase 2)
- CCT3 (chaperonin containing TCP1 subunit 3)
- BCLAF1 (BCL2 associated transcription factor 1)
- LUZP1 (leucine zipper protein 1)
- PRIM2 (DNA primase subunit 2)
- EGLN1 (egl-9 family hypoxia inducible factor 1)
- MSH6 (mutS homolog 6)

Decreased expression (100):
- AKAP12 (A-kinase anchoring protein 12)
- TMSB10 (thymosin beta 10)
- HSPA5 (heat shock protein family A (Hsp70) member 5)
- AHNAK (AHNAK nucleoprotein)
- GAPDH (glyceraldehyde-3-phosphate dehydrogenase)
- HSP90B1 (heat shock protein 90 beta family member 1)
- HMGA2 (high mobility group AT-hook 2)
- EGR1 (early growth response 1)
- SHANK2 (SH3 and multiple ankyrin repeat domains 2)
- RPL37 (ribosomal protein L37)
- KCNMA1 (potassium calcium-activated channel subfamily M alpha 1)
- RPS21 (ribosomal protein S21)
- SCD (stearoyl-CoA desaturase)
- RYR3 (ryanodine receptor 3)
- EEF2 (eukaryotic translation elongation factor 2)
- RAD51B (RAD51 paralog B)
- GFPT1 (glutamine--fructose-6-phosphate transaminase 1)
- RPL26 (ribosomal protein L26)
- GNB1 (G protein subunit beta 1)
- P4HB (prolyl 4-hydroxylase subunit beta)
- AEBP2 (AE binding protein 2)
- TANC2 (tetratricopeptide repeat, ankyrin repeat and coiled-coil containing 2)
- AFF3 (ALF transcription elongation factor 3)
- ATXN1 (ataxin 1)
- GLG1 (golgi glycoprotein 1)
- RSF1 (remodeling and spacing factor 1)
- PDIA4 (protein disulfide isomerase family A member 4)
- GOLGB1 (golgin B1)
- RPL34 (ribosomal protein L34)
- VIM (vimentin)
- CANX (calnexin)
- RPL35A (ribosomal protein L35a)
- PTMA (prothymosin alpha)
- RPL8 (ribosomal protein L8)
- FMN1 (formin 1)
- PTPRN2 (protein tyrosine phosphatase receptor type N2)
- RPL32 (ribosomal protein L32)
- COPA (coat protein complex I subunit alpha)
- ZMYND8 (zinc finger MYND-type containing 8)
- NCOA7 (nuclear receptor coactivator 7)
- MT2A (metallothionein 2A)
- RPL36A (ribosomal protein L36a)
- RPS3 (ribosomal protein S3)
- RPS13 (ribosomal protein S13)
- RPL23 (ribosomal protein L23)
- HLA-B (major histocompatibility complex, class I, B)
- RPS6 (ribosomal protein S6)
- SRRM2 (serine/arginine repetitive matrix 2)
- CCND2 (cyclin D2)
- RPS19 (ribosomal protein S19)
- IGF2 (insulin like growth factor 2)
- MYL12A (myosin light chain 12A)
- PATJ (PATJ crumbs cell polarity complex component)
- CAVIN1 (caveolae associated protein 1)
- TAS2R14 (taste 2 receptor member 14)
- MACF1 (microtubule actin crosslinking factor 1)
- RNF213 (ring finger protein 213)
- ATRX (ATRX chromatin remodeler)
- TPT1 (tumor protein, translationally-controlled 1)
- NTSR1 (neurotensin receptor 1)
- RPS24 (ribosomal protein S24)
- MON2 (MON2 regulator of endosome-to-Golgi trafficking)
- SLC25A36 (solute carrier family 25 member 36)
- RPS27 (ribosomal protein S27)
- TRIM56 (tripartite motif containing 56)
- BRAF (B-Raf proto-oncogene, serine/threonine kinase)
- EIF1 (eukaryotic translation initiation factor 1)
- S100A6 (S100 calcium binding protein A6)
- GOLGA4 (golgin A4)
- LMAN1 (lectin, mannose binding 1)
- EGFR (epidermal growth factor receptor)
- ENOSF1 (enolase superfamily member 1)
- RPL19 (ribosomal protein L19)
- MAP4 (microtubule associated protein 4)
- FSCN1 (fascin actin-bundling protein 1)
- PDIA3 (protein disulfide isomerase family A member 3)
- ERO1A (endoplasmic reticulum oxidoreductase 1 alpha)
- CAP1 (cyclase associated actin cytoskeleton regulatory protein 1)
- NF1 (neurofibromin 1)
- RPL38 (ribosomal protein L38)
- HDAC8 (histone deacetylase 8)
- RPL31 (ribosomal protein L31)
- MTHFD1L (methylenetetrahydrofolate dehydrogenase (NADP+ dependent) 1 like)
- PHF3 (PHD finger protein 3)
- LMNA (lamin A/C)
- BCAS3 (BCAS3 microtubule associated cell migration factor)
- ZCCHC7 (zinc finger CCHC-type containing 7)
- RPL36 (ribosomal protein L36)
- ZNF217 (zinc finger protein 217)
- CALR (calreticulin)
- FNIP1 (folliculin interacting protein 1)
- LEKR1 (leucine, glutamate and lysine rich 1)
- RPL11 (ribosomal protein L11)
- CCDC7 (coiled-coil domain containing 7)
- ST7L (suppression of tumorigenicity 7 like)
- RPS11 (ribosomal protein S11)
- MTA3 (metastasis associated 1 family member 3)
- GOLGA3 (golgin A3)
- SUPT3H (SPT3 homolog, SAGA and STAGA complex component)
- RPL5 (ribosomal protein L5)
